Gene set: BRD-K15616905_-666_HEPG2_6.0_h_10.0_um
Species: Homo sapiens
Database: Harmonizome dataset LINCS L1000 CMAP Signatures of Differentially Expressed Genes for Small Molecules
Set type: small molecule perturbation
Association: gene-small molecule associations by differential expression of gene following small molecule perturbation
Measurement: gene expression by L1000 assay

Increased expression (77):
- FKBP11 (FKBP prolyl isomerase 11)
- DDIT3 (DNA damage inducible transcript 3)
- NR4A2 (nuclear receptor subfamily 4 group A member 2)
- IGKV4-1 (immunoglobulin kappa variable 4-1)
- IRS2 (insulin receptor substrate 2)
- BCL6 (BCL6 transcription repressor)
- PDLIM5 (PDZ and LIM domain 5)
- 1060P11.3
- BHLHE40 (basic helix-loop-helix family member e40)
- IGHM (immunoglobulin heavy constant mu)
- IKZF1 (IKAROS family zinc finger 1)
- HES1 (hes family bHLH transcription factor 1)
- IGKV3-20 (immunoglobulin kappa variable 3-20)
- SPEN (spen family transcriptional repressor)
- KLF9 (KLF transcription factor 9)
- TXNIP (thioredoxin interacting protein)
- CHIC2 (cysteine rich hydrophobic domain 2)
- AREG (amphiregulin)
- FOSB (FosB proto-oncogene, AP-1 transcription factor subunit)
- IGHD (immunoglobulin heavy constant delta)
- CCN1 (cellular communication network factor 1)
- KLF6 (KLF transcription factor 6)
- RARRES1 (retinoic acid receptor responder 1)
- FOSL1 (FOS like 1, AP-1 transcription factor subunit)
- DHRS2 (dehydrogenase/reductase 2)
- ABHD4 (abhydrolase domain containing 4, N-acyl phospholipase B)
- MTUS1 (microtubule associated scaffold protein 1)
- ID2 (inhibitor of DNA binding 2)
- TMT1A (thiol methyltransferase 1A)
- SMAD3 (SMAD family member 3)
- GLG1 (golgi glycoprotein 1)
- SECISBP2L (SECIS binding protein 2 like)
- CXCL8 (C-X-C motif chemokine ligand 8)
- SAT1 (spermidine/spermine N1-acetyltransferase 1)
- CRELD2 (CRELD disulfide isomerase 2)
- PER1 (period circadian regulator 1)
- IER3 (immediate early response 3)
- FNDC3B (fibronectin type III domain containing 3B)
- MYC (MYC proto-oncogene, bHLH transcription factor)
- ZFP36 (ZFP36 zinc finger CCCH-type)
- CD55 (CD55 molecule (Cromer blood group))
- COL4A5 (collagen type IV alpha 5 chain)
- HLA-DQA1 (major histocompatibility complex, class II, DQ alpha 1)
- TSC22D1 (TSC22 domain family member 1)
- PHLDA2 (pleckstrin homology like domain family A member 2)
- MAFF (MAF bZIP transcription factor F)
- ISG20 (interferon stimulated exonuclease gene 20)
- RRAS2 (RAS related 2)
- ZBTB38 (zinc finger and BTB domain containing 38)
- IGKV1-5 (immunoglobulin kappa variable 1-5)
- SIK1 (salt inducible kinase 1)
- PRKCD (protein kinase C delta)
- DUSP2 (dual specificity phosphatase 2)
- NFIL3 (nuclear factor, interleukin 3 regulated)
- JUN (Jun proto-oncogene, AP-1 transcription factor subunit)
- NR4A1 (nuclear receptor subfamily 4 group A member 1)
- CFLAR (CASP8 and FADD like apoptosis regulator)
- DUSP5 (dual specificity phosphatase 5)
- GADD45B (growth arrest and DNA damage inducible beta)
- EGR1 (early growth response 1)
- IGL (immunoglobulin lambda locus)
- TFF1 (trefoil factor 1)
- ELF1 (E74 like ETS transcription factor 1)
- HERPUD1 (homocysteine inducible ER protein with ubiquitin like domain 1)
- SERPINE1 (serpin family E member 1)
- JUNB (JunB proto-oncogene, AP-1 transcription factor subunit)
- DDIT4 (DNA damage inducible transcript 4)
- IGLJ3 (immunoglobulin lambda joining 3)
- ATF3 (activating transcription factor 3)
- MT2A (metallothionein 2A)
- IGLV1-40 (immunoglobulin lambda variable 1-40)
- ADGRG1 (adhesion G protein-coupled receptor G1)
- EGR3 (early growth response 3)
- PLS1 (plastin 1)
- ACTN1 (actinin alpha 1)
- CAMK2N1 (calcium/calmodulin dependent protein kinase II inhibitor 1)
- MT1X (metallothionein 1X)

Decreased expression (39):
ACP5, ADGRL2, AHNAK2, ARMCX2, CCNE1, COL1A2, COL3A1, CORO1A, DCN, EML1, FHL1, FLRT3, FRZB, GJA1, GLO1, GRIA2, GUCY1B1, HMGCR, HPGD, IFI27, IL1R1, KLK11, MEF2C, MFAP5, OPHN1,
PCGF3, PDGFC, PSMB8, PTGIS, PUDP, REEP1, RTN2, SCGB2A1, SCNN1A, TFPI2, TMSB15A, TPPP3, VIM, XIST
